Eperezolid
Homo sapiens, Enrichr library LINCS L1000 Chem Pert Consensus Sigs

Set type: genes differentially expressed after treatment with a drug or compound
Resource: https://maayanlab.cloud/sigcom-lincs/#/Download

Up-regulated or higher (245):
ABCG2, ACOT9, ACSL5, ADD3, ADI1, AGAP1, AHCY, AK4, AKIRIN1, ALDH5A1, ALOX5AP, ANP32A, ANP32E, ANXA6, AOC1, AP1S2, ATP10B, ATP2B4, ATP5F1C, ATP5MC2, BAMBI, BCL2A1, BZW2, C1QBP, CAPN3,
CAPRIN1, CASP10, CCL20, CCNA2, CCNG1, CEACAM1, CEACAM5, CEACAM6, CEP55, CGGBP1, CHD7, CHL1, CHRNA9, CITED1, CLCA1, CLCN3, CLDN3, CLDN4, CLDN8, CNN3, COCH, COG7, COL1A2, COL6A3, COLEC12,
CORO2B, CSGALNACT1, CTSZ, CUL4B, CXCL3, CYBB, CYTL1, DACH1, DCAF16, DIRAS3, DKK3, DLK1, DMBT1, DNTT, DPEP1, ECM1, EFNB2, EIF2S3, EIF5A, ENC1, EPHB2, ERAP2, FABP1, FABP7, FAIM,
FAM107A, FAM171A1, FBP1, FCGBP, FERMT1, FRMD4B, G0S2, G3BP1, GALNT12, GDI2, GFAP, GGH, GJA1, GLO1, GPM6A, GPM6B, GPN1, HAS2, HLTF, HMGN2, HNRNPH1, HPRT1, HSD11B2, HSPA8, HSPD1,
ID3, ID4, IFRD2, IGFBP5, IKZF1, IL10RB, IL13RA2, IL2RG, INSM1, IRF1, IVNS1ABP, JCHAIN, KPNA2, LAMC2, LAPTM4B, LAPTM5, LCN2, LCP1, LCP2, LEF1, LIF, LPL, LRRC17, LSM2, LTBP1,
LXN, LYPD1, MAGT1, MALL, MAPK13, MCTP1, MDK, MLF1, MMP1, MMP12, MMP3, MRPL23, MYLK, NEBL, NEFH, NPM1, NPY, NQO1, NR1D2, NRCAM, NRIP3, ODC1, PADI2, PAICS, PCP4,
PCSK1N, PDLIM3, PEG10, PEG3, PGK1, PI3, PIGR, PIP5K1B, PJA2, PKIA, PLBD1, PLS1, PRDX4, PRKCA, PRKCB, PRMT1, PSRC1, PTBP3, PTPRN2, PTPRO, PTTG1, PTX3, RAB27A, RAC2, RANBP1,
RARRES1, RBM34, RBMX, RBP1, RCAN1, RFC2, RGS1, RGS10, RGS17, RHOBTB3, RNASE6, RNF167, RPL26L1, RPS4Y1, RPS5, RRS1, S100A7, SATB2, SCD, SCG2, SCN3A, SEMA3C, SEPHS1, SET, SFPQ,
SIRAL2, SIRT3, SLC15A2, SLC26A2, SLC2A3, SLC39A4, SLC5A6, SOX9, SPIN1, SPRY2, SRSF3, SRSF7, STEAP1, SUMO3, SVIL, SYNJ2, TAF1, TCEAL1, TCEAL2, TIMM22, TM4SF1, TMEM260, TNNT1, TOMM20, TPM4,
TPX2, TRA2B, TRIP6, TSPAN8, TUBB2A, UBE2G2, UBE2S, UGCG, WLS, WNT5A, WWTR1, YME1L1, YWHAE, YWHAZ, ZBTB38, ZIC1, ZKSCAN1, ZNF124, ZNF586, ZNF91

Down-regulated or lower (245):
ACADVL, ACSL1, ADA, ADGRL2, ADH1B, ADIRF, ADO, AHSP, AKR1C1, AKR1C3, ALDH1A1, ANO1, ANXA10, APOL1, ARG2, ARHGEF40, ARNT2, ASPN, ASS1, BHMT2, C3, CA2, CALD1, CAMKK2, CCL19,
CD36, CD40, CD55, CD63, CD72, CDC34, CDH13, CDIPT, CDKN2A, CNOT2, COL11A1, COL14A1, COL15A1, COMP, COX17, COX7A1, COXFA4L2, CPB2, CPS1, CTBP2, CTSA, CTSW, CXCL9, CYB5A, CYP2A6,
DAAM2, DAXX, DNAJA3, DSG3, EEF1A2, EHD3, EIF2AK1, ENTPD4, ERBB3, ETNK1, EXOC3, FABP4, FADS3, FBLN1, FBN2, FBXO11, FGA, FGB, FGFR1, FGG, FKBP4, FMO3, FRY, GABARAPL1, GAL,
GATA2, GC, GNLY, GOLGA8A, GOLGB1, GOLT1B, GRB14, GSTA1, GULP1, GZMK, HAPLN1, HOXB6, HOXC6, HSD17B6, HYAL1, IGFBP2, IGFBP4, IKBKE, IL32, IMPA2, INSR, IRF9, ISG15, ISLR, KLHDC2,
KLRB1, KRT13, KRT17, KRT18, KRT7, KRT8, KRT81, LAMA5, LCK, LIMCH1, LMO2, LPAR2, LPCAT1, LRRC32, LRRC41, MAFB, MAOA, MAP3K7CL, MCOLN1, MFAP2, MFAP5, MGLL, MKNK2, MS4A1, MTCL1,
MUC5B, MXRA5, NAT1, NBEA, NID1, NIT1, NNMT, NOTCH1, NPTX2, NPY1R, NRTN, NTS, NUPR1, ORC1, OSBPL10, PAWR, PCSK6, PDE2A, PDZK1, PLA1A, PLAAT3, PLEKHA5, PLEKHM1, PLPP1, PLXND1,
PPL, PPP1R16B, PRDX2, PRF1, PTGIS, PTPRM, PTS, PXDC1, PXDN, PYROXD1, RAB21, RABAC1, RABGGTB, RAD51AP1, RAP1GAP, RAPGEF5, RARRES2, RBM6, RBPMS, RCBTB1, RECQL, RFTN1, RGCC, RGS13, RGS5,
RUFY2, RUNX3, SAP30, SASH1, SCGB1D2, SCGB2A2, SDC2, SDHA, SELENOP, SERPINB3, SERPINB4, SERPINB5, SERPINB7, SERPINB9, SERPING1, SGK1, SHC1, SLC1A1, SLC30A1, SLC31A2, SLC6A8, SLCO3A1, SMPDL3A, SNAP23, SOAT1,
SPON2, SPRY1, SPSB3, SRD5A1, ST6GALNAC5, STAP1, STC2, STX4, SVEP1, SYNGR2, TACC2, TAX1BP1, TCN1, TENT4A, TES, TFF1, TFF3, TFPI, THBS2, THSD7A, TIMP1, TM4SF4, TMCC1, TMEM204, TMPRSS3,
TMT1A, TNFAIP8, TNFRSF21, TPST2, TRIB3, TRIM22, TSPYL2, TST, UBR4, UGT2B15, UGT2B4, VAMP1, VCAN, WASHC4, WDR13, WDTC1, ZHX2, ZNF395, ZNF468, ZNF532
